Darolutamide_NCI-H2347
Homo sapiens, Harmonizome dataset Tahoe Therapeutics Tahoe 100M Perturbation Atlas

Darolutamide perturbation in NCI-H2347 cell line (Tahoe Therapeutics)

Set type: drug perturbation
Association: gene-drug perturbation associations by differential expression of gene following drug perturbation
Measurement: gene expression by RNA-seq

Increased expression (100):
NPM1, ASPH, PTMA, HMGB2, ATP1B1, TMSB4X, LAMC2, HSPA5, YWHAZ, BZW1, HSP90AB1, RAD21, SLC38A1, KDM3A, DSPP, MYO6, MARCHF6, BHLHE40, S100A6, CTNNA1, NAMPT, MYH9, HNRNPU, CALM2, GPBP1,
SQSTM1, EPCAM, RBPJ, FAM13A, DHX15, HNRNPDL, FTH1, TM4SF1, CALR, PGK1, EEF1A1, LAMB3, FNDC3B, TRIO, OGA, CTNNB1, RBM39, SPTBN1, SEC23A, HSPA8, CAVIN1, PLAU, LMO7, FXR1, HNRNPA1,
HSP90B1, SLC25A36, DYRK1A, YTHDC1, HIF1A, SERINC1, WAC, TPM3, YWHAE, ALCAM, ARL6IP1, MATR3, MORF4L1, LRRFIP2, WSB1, SDC4, HNRNPA2B1, NCKAP1, SLMAP, RSRC2, GARS1, TRA2A, TOP2B, PJA2, ELF3,
KRT18, TPT1, EIF4H, ERRFI1, TPR, CTNND1, CD2AP, DDX3X, HNRNPH1, KIF5B, ATP13A3, CCDC47, NPEPPS, CDC73, EIF3A, CANX, NAP1L1, COPA, MKRN1, DNAJC5, TKT, PTP4A2, TMEM263, SET, ANXA2

Decreased expression (100):
- GAPDH (glyceraldehyde-3-phosphate dehydrogenase)
- NDRG1 (N-myc downstream regulated 1)
- FTL (ferritin light chain)
- HMGA1 (high mobility group AT-hook 1)
- ITGA2 (integrin subunit alpha 2)
- MT2A (metallothionein 2A)
- IFI27 (interferon alpha inducible protein 27)
- TMSB10 (thymosin beta 10)
- RPS19 (ribosomal protein S19)
- IGFBP3 (insulin like growth factor binding protein 3)
- ACTG1 (actin gamma 1)
- ZSWIM6 (zinc finger SWIM-type containing 6)
- P4HB (prolyl 4-hydroxylase subunit beta)
- EFNA5 (ephrin A5)
- RPL8 (ribosomal protein L8)
- PKM (pyruvate kinase M1/2)
- FN1 (fibronectin 1)
- HSP90AA1 (heat shock protein 90 alpha family class A member 1)
- TAPBP (TAP binding protein)
- BRD2 (bromodomain containing 2)
- EGR1 (early growth response 1)
- RAB7A (RAB7A, member RAS oncogene family)
- ZFP36L1 (ZFP36 like 1 zinc finger CCCH-type)
- PABPC1 (poly(A) binding protein cytoplasmic 1)
- RPS29 (ribosomal protein S29)
- RPS23 (ribosomal protein S23)
- FOSL1 (FOS like 1, AP-1 transcription factor subunit)
- RPL34 (ribosomal protein L34)
- TSC22D2 (TSC22 domain family member 2)
- TUBB4B (tubulin beta 4B class IVb)
- GOLGA4 (golgin A4)
- RPLP1 (ribosomal protein lateral stalk subunit P1)
- NAV2 (neuron navigator 2)
- EIF1 (eukaryotic translation initiation factor 1)
- GBE1 (1,4-alpha-glucan branching enzyme 1)
- RPL28 (ribosomal protein L28)
- UPP1 (uridine phosphorylase 1)
- SAMD4A (sterile alpha motif domain containing 4A)
- PPDPF (pancreatic progenitor cell differentiation and proliferation factor)
- G0S2 (G0/G1 switch 2)
- RPS13 (ribosomal protein S13)
- MRPS6 (mitochondrial ribosomal protein S6)
- MUC1 (mucin 1, cell surface associated)
- GPRC5A (G protein-coupled receptor class C group 5 member A)
- BLZF1 (basic leucine zipper nuclear factor 1)
- EXT1 (exostosin glycosyltransferase 1)
- DTNA (dystrobrevin alpha)
- IFI6 (interferon alpha inducible protein 6)
- RPS5 (ribosomal protein S5)
- RPS15 (ribosomal protein S15)
- RPLP2 (ribosomal protein lateral stalk subunit P2)
- SERPINB1 (serpin family B member 1)
- CLDN4 (claudin 4)
- VEGFA (vascular endothelial growth factor A)
- TMBIM6 (transmembrane BAX inhibitor motif containing 6)
- RPS6 (ribosomal protein S6)
- FHIT (fragile histidine triad diadenosine triphosphatase)
- SH3BGRL3 (SH3 domain binding glutamate rich protein like 3)
- BBX (BBX high mobility group box domain containing)
- RPL5 (ribosomal protein L5)
- RNF19A (ring finger protein 19A, RBR E3 ubiquitin protein ligase)
- PPARD (peroxisome proliferator activated receptor delta)
- IFITM3 (interferon induced transmembrane protein 3)
- LOC112694756 (uncharaterized LOC112694756)
- TUBA1C (tubulin alpha 1c)
- SAMD12 (sterile alpha motif domain containing 12)
- MGAT5 (alpha-1,6-mannosylglycoprotein 6-beta-N-acetylglucosaminyltransferase)
- RPS14 (ribosomal protein S14)
- IFITM1 (interferon induced transmembrane protein 1)
- RPS10 (ribosomal protein S10)
- RPL32 (ribosomal protein L32)
- SMC4 (structural maintenance of chromosomes 4)
- AGAP1 (ArfGAP with GTPase domain, ankyrin repeat and PH domain 1)
- TXNIP (thioredoxin interacting protein)
- CDCP1 (CUB domain containing protein 1)
- ENO2 (enolase 2)
- LY6E (lymphocyte antigen 6 family member E)
- PHLDA1 (pleckstrin homology like domain family A member 1)
- S100A9 (S100 calcium binding protein A9)
- HLA-B (major histocompatibility complex, class I, B)
- DLG1 (discs large MAGUK scaffold protein 1)
- RICTOR (RPTOR independent companion of MTOR complex 2)
- MAP1B (microtubule associated protein 1B)
- CASK (calcium/calmodulin dependent serine protein kinase)
- RPL30 (ribosomal protein L30)
- RPS11 (ribosomal protein S11)
- SMURF1 (SMAD specific E3 ubiquitin protein ligase 1)
- ATP5F1B (ATP synthase F1 subunit beta)
- APLP2 (amyloid beta precursor like protein 2)
- PFN1 (profilin 1)
- RPS25 (ribosomal protein S25)
- ANKRD37 (ankyrin repeat domain 37)
- RPL9 (ribosomal protein L9)
- TIMP2 (TIMP metallopeptidase inhibitor 2)
- ELL2 (elongation factor for RNA polymerase II 2)
- SPINT2 (serine peptidase inhibitor, Kunitz type 2)
- TEAD1 (TEA domain transcription factor 1)
- RHOA (ras homolog family member A)
- DDX24 (DEAD-box helicase 24)
- PDIA3 (protein disulfide isomerase family A member 3)
